# GSE107854_2_v_0_prmt5_mouse

Organism: Mus musculus (genes given as human orthologs)
Source: Harmonizome dataset RummaGEO Gene Perturbation Signatures
Set type: gene perturbation
Association: gene-gene perturbation associations by differential expression of genes across RNA-seq samples from NCBI GEO
Measurement: gene expression by RNA-seq

lk prmt5 wt /variation prmt5fl/fl wild type sorted cells (wt) vs lk prmt5 ko /variation prmt5fl/fl sorted cells mx1 cre (ko) (RummaGEO, )

Increased expression (262):
EPHX1, MS4A15, TENM4, EXOC4, TOB1, SCN3B, WFIKKN2, PTP4A3, GJA1, ARHGAP6, TCF23, NEFH, IRAK1BP1, CD247, CNRIP1, SOX5, PODXL, MN1, ERCC5, SESN2, ATP1B2, NEXMIF, TRIM7, PTK7, DZIP1,
CD80, GPR174, BAHCC1, ENHO, GMNN, POLK, KANK3, SERPINE2, CYYR1, GOT1L1, SYN3, ART4, CD38, GASK1B, PALD1, MC2R, LAMC1, FGFBP3, RAB39B, CCDC141, TRPV2, GNB1L, ZNF750, RNF169, CDCP1,
MAST4, RXRG, CXXC4, SLC45A3, DNM3, LRRC28, CPLX2, CACNA1C, CGREF1, EGR1, MGMT, TNK1, CA7, ROBO4, DDIAS, SYT12, AHNAK2, APOA1, CCND2, NFIA, SLC5A8, SPRY4, PSRC1, RBFOX1, SLAMF1,
NPC1L1, GTSE1, PKD1L3, ETV4, HIVEP2, ASAP3, ACVR1C, PMAIP1, TRPM5, GRHL3, C2orf80, NRXN1, SBSPON, DAPK1, SGSM1, SPHK1, SULF2, PAPLN, CYP19A1, PRRG4, CSNK1G1, PAK6, DNTT, GAS6, ICAM1,
KCNH6, DST, PRXL2A, ENC1, FAM124A, SEC14L5, ANGPT1, BBC3, ADAMTS20, CDA, PRDM5, DUSP4, ITM2A, ARHGEF9, BEND4, SEZ6L, SLC39A14, MATN1, PLXNA1, ORC4, CKMT1B, LAT, TNFRSF10B, KLHL30, KCNC1,
HMCN2, LPIN1, CDKN1A, PHLDA3, CCND1, CNTF, SPMIP11, CISH, ADAMTS13, SNRNP200, ETV5, AK1, CRIP2, IKZF2, TNFRSF18, BLNK, PIK3R3, PLXDC2, CAMK1D, EDA2R, GRB10, CCDC87, DDIT4L, TNIK, TNFSF4,
ZNF365, CAP2, ZNF532, DUSP6, PGF, C2CD4A, PTPRF, PERP, SELP, SH2D4B, DENND2C, TSKU, DRC7, EPHA2, PIERCE1, ARHGAP32, PHLDA2, PACSIN1, INKA2, P2RX6, REEP2, CD55, KIAA1671, DNAI1, PARM1,
ZMAT3, SERPINH1, TNFSF8, NOTCH3, CHRM4, MEGF6, PADI3, LMCD1, SPIRE2, FOSL1, KIRREL3, COL1A2, ARPP21, TMEM35A, CEP170B, SOCS2, RPL3L, LIF, DDIT4, SORBS3, CCNG1, MDM2, KIF26B, RHOD, TP53INP1,
PLB1, INAVA, MAP9, ADCY6, PRKCA, GTF3C1, CTSL, SLC19A2, FAS, IGSF9B, SFRP4, PEAK1, LIFR, CDK17, SCN1B, PLK2, TERT, ANO3, DGLUCY, LOC728743, CCDC92, GP5, KLHDC7B, HOXA5, PADI1,
KLC3, SHANK3, RASL11A, CASTOR1, BEX4, DUSP16, TUBB3, FAT1, REC8, TCTN2, PLEKHA7, SVOP, CAMSAP3, SMTNL1, GNG3, HIC1, ARHGEF5, PLEK2, COX6A2, TGFBR3, MMP2, ROBO3, ACSBG1, CLDN4, TNIP3,
AEN, MAB21L3, IGFBP7, CPT1C, DYNC2I1, PCDH7, BDH1, GDF15, PLOD2, ADNP, F2R, TIMP1

Decreased expression (195):
ACHE, ADAM33, ADGRE1, AGTRAP, AIF1, AMDHD2, ANKLE1, ANTKMT, ANXA9, AOAH, AP1S2, ARL5C, ASF1B, ASPNAT, B2M, BATF3, BCKDK, C11orf97, C19orf38, C1RL, CCDC159, CCDC163, CD300LG, CD36, CD74,
CDKN2C, CDKN3, CFP, CHST12, CLDN15, CLEC12A, CLEC7A, CNTD1, COL5A3, COPZ2, CSAD, CSRP2, CTSA, CTSH, CTSS, CXCR4, CYP27A1, CYP39A1, DDX17, DEMA1, DERL3, DGAT2, DMTN, DNASE1L1, DNASE2,
DRAM1, DYNLT5, EBI3, EFCAB11, ELANE, EPX, FCER1G, FCGRT, FCN1, FDXR, FKBP11, FKBP1B, FN1, GALNS, GALNT9, GAMT, GAPT, GPR19, GPR31, GPT2, GSG1L, HAGHL, HCST, HLA-DQA1, HMGN2,
HSD17B8, ID1, IFI30, IL40, ITGB3BP, IZUMO4, JMJD8, KLF4, KNSTRN, L3HYPDH, LBP, LGALS3, LMNB2, LTB4R, LY86, MACROD1, MAN1C1, MAP2K6, MAPK3, MARVELD1, MATK, MATN2, METTL26, MGLL, MGST1,
MGST2, MMAB, MPND, MPO, MRNIP, MXD3, NAAA, NAGLU, NAXD, NCCRP1, NEIL3, NRBP2, NRG1, NRM, NRP2, PCED1A, PDIA2, PDIA5, PGAP6, PGBDF, PGGHG, PI16, PKLR, PKN3, PLEKHG2,
PLIN3, PLOD1, PLPP5, PLPPR3, PNKP, PPM1M, PRG3, PRMT5, PRSS16, PRSS50, PRSS57, PRXL2B, PSMB9, PTGR1, PTPRU, PYCR1, PYROXD2, RAB24, RDM1, RECQL, REM1, RNASE2, RNASEH2C, ROGDI, S100A11,
SCNN1A, SEMA4A, SH2D4A, SH3BP4, SH3TC2, SLC25A10, SLC30A10, SLC36A2, SLC46A1, SLC46A3, SLC4A1, SLC52A2, SPACA9, SPATA24, STUB1, TAC3, TAF15, TCF19, TCN2, TECR, TESMIN, TGFBI, THBD, TIFAB, TK1,
TM7SF2, TMEM109, TMEM119, TMEM125, TMEM150B, TMEM178A, TMEM26, TMEM50B, TMSB4X, TNFSF13, TREM2, TRIM10, TSPAN17, TTC21A, TTC39C, UAP1L1, VSIG10L, ZCWPW1, ZNF414, ZNF697

Study: GSE107854
Link: https://rummageo.com/term-search?q=GSE107854
